Organism: Homo sapiens
Source: Enrichr library LINCS L1000 Chem Pert
Set type: genes differentially expressed after treatment with a drug or compound
Resource: https://clue.io/

Up-regulated or higher (73):
AGR2, AHNAK2, AMACR, ASMTL, BZW2, CA12, CDK19, CEACAM5, CEACAM6, COLEC12, COPB2, CRIP1, CXCL5, CXCL8, DBN1, DHCR24, DHRS9, DNAJC12, EHD3, FABP4, FADS1, FAM114A1, FASN, FGA, FGB,
FGG, GLI2, GPER1, GREM1, GULP1, HMGCS1, IGHM, IL1B, IL1RN, KCNK1, KDELR3, LDLR, LMO2, LXN, MAF, MAGED1, MAGED2, MLPH, MRPS30, MSMO1, MVP, NQO1, PENK, PIK3C2B, PLIN2,
PLIN3, ROBO1, RPS6KA1, S100A8, S100A9, S100P, SCD, SFRP1, SIAH2, SLC2A3, SPINK5, SPON2, SQLE, TAC1, TF, TFF1, TMC5, TNFAIP3, TNS1, TSPAN13, UGDH, VDAC1, VPS28

Down-regulated or lower (82):
ADD3 ADM AGPAT5 ANP32E ANXA3 APOBEC3B APOBEC3G ASPM AURKB CA2 CADM1 CAMK2N1 CASP1 CCNA2 CDC42 CDKN3 CDS1 CENPA CEP55 CETN3 CHEK1 CXCL10 CXCL11 CXCL9 DCN
DHFR DIPK1A DLGAP5 EFEMP1 EZH2 FAIM FGFR3 FXYD2 GBP1 GGH GMPR GPM6B GPRC5B GRB14 GTSE1 HLA-DQA1 HLA-DQB1 HMGB2 HMGN5 HMMR HOXB2 HOXB6 HOXB7 HPRT1 HSPD1
ING3 KIF11 KIF14 KIF18B KIF20A KRT5 MAD2L1 MKI67 MMP7 NCAPG NDC80 NEDD9 NMU PBK PDLIM1 PRC1 PRPF4 RANBP1 RCAN2 RNF138 RPS4Y1 SLBP SMC2 SMYD2 SNAI2
SNX5 SPC25 STMN1 TM9SF3 TMPO TUSC3 ZBTB18

Gene list: LJP009 PC3 24H-XMD-1499-10
